CPC014 VCAP 24H-p0030-10.0
Homo sapiens, Enrichr library LINCS L1000 Chem Pert

Set type: genes differentially expressed after treatment with a drug or compound
Resource: https://clue.io/

Up-regulated or higher (128):
- NFIB (nuclear factor I B)
- CRYZ (crystallin zeta)
- KCTD12 (potassium channel tetramerization domain containing 12)
- ADD3 (adducin 3)
- AGGF1 (angiogenic factor with G-patch and FHA domains 1)
- CDC14A (cell division cycle 14A)
- KIF20A (kinesin family member 20A)
- DPYSL4 (dihydropyrimidinase like 4)
- RNASEH2A (ribonuclease H2 subunit A)
- CETN1 (centrin 1)
- GRM4 (glutamate metabotropic receptor 4)
- LPCAT4 (lysophosphatidylcholine acyltransferase 4)
- HECA (HECA ribonucleoprotein granule regulator)
- RFX1 (regulatory factor X1)
- ABCA5 (ATP binding cassette subfamily A member 5)
- ARHGAP26 (Rho GTPase activating protein 26)
- PAF1 (PAF1 component of Paf1/RNA polymerase II complex)
- FGA (fibrinogen alpha chain)
- SOD2 (superoxide dismutase 2)
- SOS2 (SOS Ras/Rho guanine nucleotide exchange factor 2)
- CXXC1 (CXXC finger protein 1)
- LSM6 (LSM6 homolog, U6 small nuclear RNA and mRNA degradation associated)
- ADCY9 (adenylate cyclase 9)
- ACSF2 (acyl-CoA synthetase family member 2)
- NRTN (neurturin)
- PRCP (prolylcarboxypeptidase)
- RASGRP2 (RAS guanyl releasing protein 2)
- PTPN22 (protein tyrosine phosphatase non-receptor type 22)
- HBB (hemoglobin subunit beta)
- SLC30A10 (solute carrier family 30 member 10)
- ABCC8 (ATP binding cassette subfamily C member 8)
- RAB21 (RAB21, member RAS oncogene family)
- SRC (SRC proto-oncogene, non-receptor tyrosine kinase)
- TCF12 (transcription factor 12)
- H3-3B (H3.3 histone B)
- BMP7 (bone morphogenetic protein 7)
- ZNF586 (zinc finger protein 586)
- MLX (MAX dimerization protein MLX)
- POP5 (POP5 ribonuclease P/MRP subunit)
- ANKRD12 (ankyrin repeat domain 12)
- CENPS (centromere protein S)
- PSME3IP1 (proteasome activator subunit 3 interacting protein 1)
- ADARB2 (adenosine deaminase RNA specific B2 (inactive))
- DARS1 (aspartyl-tRNA synthetase 1)
- CASKIN2 (CASK interacting protein 2)
- NUP62 (nucleoporin 62)
- TLK2 (tousled like kinase 2)
- CASP6 (caspase 6)
- CCDC144A (coiled-coil domain containing 144A)
- CHD8 (chromodomain helicase DNA binding protein 8)
- PMM2 (phosphomannomutase 2)
- RPL31 (ribosomal protein L31)
- LINC03124 (long independently transcribed non-coding RNA 3124)
- PPP6C (protein phosphatase 6 catalytic subunit)
- ACTB (actin beta)
- C11orf71 (chromosome 11 open reading frame 71)
- RFC5 (replication factor C subunit 5)
- CLPP (caseinolytic mitochondrial matrix peptidase proteolytic subunit)
- PLS1 (plastin 1)
- CASP10 (caspase 10)
- HEXA (hexosaminidase subunit alpha)
- DUSP10 (dual specificity phosphatase 10)
- ZNF446 (zinc finger protein 446)
- CALM1 (calmodulin 1)
- CBFA2T2 (CBFA2/RUNX1 partner transcriptional co-repressor 2)
- PIGF (phosphatidylinositol glycan anchor biosynthesis class F)
- LSM14A (LSM14A mRNA processing body assembly factor)
- CCDC59 (coiled-coil domain containing 59)
- BMAL1 (basic helix-loop-helix ARNT like 1)
- CYTH1 (cytohesin 1)
- SLC22A1 (solute carrier family 22 member 1)
- DYNLL1 (dynein light chain LC8-type 1)
- OGG1 (8-oxoguanine DNA glycosylase)
- NPRL3 (NPR3 like, GATOR1 complex subunit)
- APPBP2 (amyloid beta precursor protein binding protein 2)
- B3GNT3 (UDP-GlcNAc:betaGal beta-1,3-N-acetylglucosaminyltransferase 3)
- NHLRC2 (NHL repeat containing 2)
- RASA1 (RAS p21 protein activator 1)
- BBIP1 (BBSome interacting protein 1)
- EGOT (eosinophil granule ontogeny transcript)
- DCTN5 (dynactin subunit 5)
- ACKR4 (atypical chemokine receptor 4)
- NFKB2 (nuclear factor kappa B subunit 2)
- CYP51A1 (cytochrome P450 family 51 subfamily A member 1)
- CHL1 (cell adhesion molecule L1 like)
- LAIR1 (leukocyte associated immunoglobulin like receptor 1)
- QKI (QKI, KH domain containing RNA binding)
- KIR3DL1 (killer cell immunoglobulin like receptor, three Ig domains and long cytoplasmic tail 1)
- ATG5 (autophagy related 5)
- APOC1 (apolipoprotein C1)
- TOP2A (DNA topoisomerase II alpha)
- ADARB1 (adenosine deaminase RNA specific B1)
- SRPK3 (SRSF protein kinase 3)
- SLC38A6 (solute carrier family 38 member 6)
- CENPC (centromere protein C)
- ATP8A1 (ATPase phospholipid transporting 8A1)
- EIF3A (eukaryotic translation initiation factor 3 subunit A)
- SLC38A7 (solute carrier family 38 member 7)
- GCFC2 (GC-rich sequence DNA-binding factor 2)
- SPTAN1 (spectrin alpha, non-erythrocytic 1)
- KCNK1 (potassium two pore domain channel subfamily K member 1)
- KLHL20 (kelch like family member 20)
- LOXL1 (lysyl oxidase like 1)
- ARTN (artemin)
- SLC29A1 (solute carrier family 29 member 1 (Augustine blood group))
- IQGAP1 (IQ motif containing GTPase activating protein 1)
- ERG (ETS transcription factor ERG)
- NRSN2 (neurensin 2)
- ARHGEF18 (Rho/Rac guanine nucleotide exchange factor 18)
- GGCX (gamma-glutamyl carboxylase)
- ADAMTS8 (ADAM metallopeptidase with thrombospondin type 1 motif 8)
- JPT2 (Jupiter microtubule associated homolog 2)
- PPP1R15A (protein phosphatase 1 regulatory subunit 15A)
- EIF4EBP1 (eukaryotic translation initiation factor 4E binding protein 1)
- RABGAP1L (RAB GTPase activating protein 1 like)
- PKP3 (plakophilin 3)
- EML3 (EMAP like 3)
- MNAT1 (MNAT1 component of CDK activating kinase)
- CAPN10 (calpain 10)
- DIO3 (iodothyronine deiodinase 3)
- DLC1 (DLC1 Rho GTPase activating protein)
- ASCL1 (achaete-scute family bHLH transcription factor 1)
- ASAP2 (ArfGAP with SH3 domain, ankyrin repeat and PH domain 2)
- LMO4 (LIM domain only 4)
- CELSR3 (cadherin EGF LAG seven-pass G-type receptor 3)
- PSORS1C2 (psoriasis susceptibility 1 candidate 2)
- COL4A3 (collagen type IV alpha 3 chain)
- COL1A2 (collagen type I alpha 2 chain)

Down-regulated or lower (159):
ACSL5, ACTB, ACTR5, ADCY1, ADGRE3, ADRA1A, ADSL, AGK, AHNAK, AKT1, AMD1, AMH, ANKHD1, APC2, APOE, AQP1, ARF6, ARHGEF4, ARID4A, ARID5B, ARL1, ARMC8, ASB4, ASTN1, ATOX1,
ATP2C1, ATP5F1C, ATP5MG, ATP6V0A1, ATP6V1C1, ATP6V1D, B4GALT4, BAHCC1, BAZ2A, BCL6, BLVRA, BOP1, C19orf53, CAPN2, CAPNS1, CASP3, CCNC, CD163, CD320, CD93, CDC16, CDC25A, CDC40, CDC42EP1, CDC5L,
CDK2, CDKN2D, CETN3, CHD9, CHML, CHMP6, CHPT1, CLCA2, CLIC4, CLK4, CNOT4, CROCC, CRYBB1, CTSE, CTTN, DCAF6, DDX27, DENND3, DKC1, DNAJC9, DOK1, DSN1, DTNB, DUSP3, EED,
EIF1, EPS8, FAM234B, FLJ13224, FOLH1, FRMPD4, GABRG2, GARNL3, GAS7, GFER, GJB5, GK, GNA11, GPATCH1, GPER1, GPM6A, GRAMD1C, GUCY1A2, GUF1, H2AC6, H2AC8, HGF, HHLA1, HMBS, HNRNPL,
IFT122, IGFBP6, IKBKE, IL16, IL1B, INAVA, IQSEC3, IREB2, ITGA2B, ITGB3, JMJD6, KATNA1, KCNJ12, KCNJ13, KIFBP, KLHL22, KLHL23, LAGE3, LARP4, LINC01565, LYRM1, MACF1, MAPKAPK2, MBNL2, ME2,
MSH6, NCK2, NIPSNAP1, NPBWR2, NRIP3, NUP210, OXCT1, PAK4, PARM1, PLCB3, PMP22, PPP1R13B, PRKACA, PRPF18, PSMG1, PTK2, QTMAN, RECK, RFX5, RRP8, SMNDC1, SNCA, TBC1D16, TCF20, TCP11L1,
TEDC2, TENT4A, TGM1, TIMM17B, TRAM2, VAT1, ZC2HC1C, ZMYM2, ZNF10
